Organism: Homo sapiens
Source: Enrichr library LINCS L1000 CRISPR KO Consensus Sigs
Set type: genes differentially expressed after knockdown, knockout, mutation or overexpression of the named gene
Resource: https://maayanlab.cloud/sigcom-lincs/#/Download

Up-regulated or higher (242):
LGALS3BP, BCL3, SAT1, TRIM38, BDH2, RSRP1, ADM, IFIT1, SGCB, DIPK1A, ST6GALNAC2, GABARAPL1, SERPINB6, CD52, IFI44L, TFRC, CNPY3, HES1, IL6ST, ETFB, IFI6, MAGEA4, DKK1, CDKN1A, CD69,
TMEM230, MMP7, SCRG1, RFTN1, OGA, YPEL5, TRIB2, GPATCH2, SRPX, ADAMTS1, RALA, COX6B1, PIN1, SQOR, MGP, SERPINE2, MAL, GJA1, GPI, GPRC5A, UCHL1, GATA6, S100A7, KLHL24, FGFR3,
CTSL, CREM, SLC2A3, IGLL1, THBS4, ADD3, LEPR, CCL20, ALOX5AP, ASS1, ZNF302, OLFM4, CLK4, TNF, LIF, G6PD, IL1B, CEACAM6, RRAS, CYTL1, INHBA, DMTF1, ZNF586, ACO2, ZC3H12A,
RTN2, DEPP1, MAGEA3, NDUFA1, TMEM147, DHRS2, IER3, TSPAN8, GSTK1, SULF1, BAMBI, VCAN, S100P, PDZK1IP1, LAMA2, KLF9, TPK1, GULP1, CPT1A, HSPA6, AKAP1, ARHGEF28, C1S, IGFBP2, RGS4,
MMP11, ISG15, ECM1, IFI16, NID2, AEBP1, SP100, CEMIP, FXYD3, COQ9, GLA, GSDMB, LYST, RPS4Y1, IFIT2, S100A8, GATM, RGS2, PRAME, LTB, F13A1, IGFBP5, GOLGA8A, EFEMP1, CLEC11A,
ID3, MED1, MMD, NRCAM, LGR5, ATP5PD, SQSTM1, CXCL3, TNFAIP3, XAF1, ASNS, DCUN1D4, THBS2, RETREG1, DCN, CHMP2A, EFNB2, CXCL2, HERC5, HTR2B, S100A9, LXN, CIAO3, C1R, ATF3,
GTPBP8, ELF3, INPP4B, KLK10, IL6, MAGEA1, FCGBP, PGAP3, CCNG2, CXCL1, MAF, SLC12A2, LCN2, SPOCK1, IFIT3, CXCL8, RHOB, ARNT2, NUSAP1, EFNA1, SOX9, ERBB2, UQCRC2, HSPB1, CX3CR1,
STAR, GREM1, ALDH1A3, DNAJB1, SGK1, REG1A, VCAM1, MVP, GADD45B, HOPX, IFI44, ZNF83, ENC1, CCND2, CAMK2N1, DOK5, PTX3, SH3TC1, ID2, ALDH3B2, MLF1, SULT1C2, ETHE1, CRABP2, SRGN,
CHIC2, UBE2L6, NPR3, KDM3A, HSPA2, DNAJA2, HSPA1A, VIM, UTP14A, CFI, KRT19, RAB13, GRB7, DACT1, GDF15, BTG1, CARHSP1, JUNB, PIK3IP1, GSTM3, YBX3, COX5B, CXCL6, HOXB2, P4HA2,
CNOT4, CAPN3, DEFB1, MAGEA6, DNM1L, EIF1, PIK3C3, AKAP12, FYB1, CNN1, S100A13, GPR137B, MMP1, CYCS, LGALS4, ABCA8, LEF1

Down-regulated or lower (246):
FOXM1 PER3 SRP9 BAD HNRNPH3 BNIP3 TARDBP TMEM131 ERO1A KANK1 PBK ANKRD46 AGAP1 NTRK2 RBM3 CCL8 C4BPA LGR4 KIF18B DEGS1 TENT4A AUTS2 PJA2 NUCB2 CXCL9
GRIA2 ANP32E TBC1D16 HNRNPA3 ATP6V0E2 WFDC2 CDC6 JCHAIN MUC16 RTN1 TMEM41B GATA3 RAB21 ST14 MS4A1 PODXL CORO1C PCF11 CKAP4 ARCN1 SERP1 PCNP RNPS1 TFF3 ITM2A
AURKB CIT PPP2R1B TSPYL5 PER2 P4HB SPCS3 AURKA CCNC MAD2L1 FZD6 SKP2 FAM3C LIN7C MACF1 AP3S1 UBE2J1 DDX21 SIRT3 CADM1 MGAT2 FZD5 PTDSS1 KIF11 TNNC1
SLC7A1 PPP3CA DLGAP5 GREB1 APLP2 BUB1 RAB2A IDO1 OSBPL8 CBS SEC24D GFPT1 UAP1 ARID4B ALB TSPAN13 PCNT SP3 SRD5A1 PAFAH1B1 BET1 USP13 ARFIP2 ESR1 MAFB
AASDHPPT GAPDH SRM MALL MREG MPZL2 CKAP2 RTN3 ABCA3 NDNF TMED5 ABCB6 EREG ASF1A GRHL2 MIS18A GTSE1 ADCY9 EIF5B WASHC4 PRMT3 ZNF395 SFTPA2 UFM1 SUB1
SEC24A SHLD2 CYP2E1 UBE2N CEP55 ICMT KDELR2 HSPA13 SERPINB3 CP ERBB4 RRAS2 ZNF512B AGTR1 RPIA GPER1 THBD YTHDF2 PLCXD1 TXNDC9 SLC25A32 KIF20A PDPK1 FAM168B CLCA4
AMD1 KLRK1 EPHB2 GLS CBX5 CCNB1 RPS6KA2 RNF138 TRIO GLTP PRKD3 AIM2 OXTR TUBB6 RREB1 SFRP1 TRIP13 CYB561 CCNF MTDH KIF1B RBM47 TRPS1 TOP1 ATP5MG
SFTPB ITIH2 DDX10 PGM3 TPD52 DCPH1 NT5DC2 ATP13A3 STEAP3 ACTA1 NFIB LPCAT1 MELK ATF1 TFDP1 HMGN3 RAD51AP1 UBR7 UPK1B MICALL1 IGF1 TMT1A HYOU1 BCL7B CCT5
ATP2A2 CD320 FTO CREG1 NCOR2 LRRC15 KPNA3 WEE1 FOLR1 SEH1L MCF2L PPL GRB10 USP1 TMX1 SDC2 CCNB2 ASPM SOX11 PURA LMNB2 F3 ADAMDEC1 MED13L SLC39A8
PLA2G7 ELF5 UBL3 NCAPD3 MET DTYMK PITX1 MYBL1 GBP1 IGF2BP3 CD8A PC RGS13 ROCK2 LMO3 RXRA DEK CTR9 NAV2 RERE TNKS2

Set: GTF2H1
